Gene list: Ursolic-Acid
Species: Homo sapiens
Database: Enrichr library LINCS L1000 Chem Pert Consensus Sigs
Set type: genes differentially expressed after treatment with a drug or compound
Resource: https://maayanlab.cloud/sigcom-lincs/#/Download

Up-regulated or higher (248):
ACAT2, ACKR3, ACSL3, ADAM9, ADAMTS5, ADGRL4, AK4, AKAP12, AMDHD2, ANK2, ANPEP, APMAP, ARHGAP29, ARMCX1, ARMCX2, ASS1, ATF1, AZGP1, BEX4, BMP2, C1D, CA12, CAMK2N1, CCL20, CD58,
CD9, CDC20, CDKN1B, CFB, CFH, CHI3L2, CILP, CKS2, CLEC11A, COL16A1, COX7A1, CRABP1, CXCL1, CXCL12, CXCL14, CXCL6, CYBA, CYTL1, DCTPP1, DHRS2, DLK1, DOK5, DSCC1, DUSP6, E2F2,
EHF, ELOVL2, ENPP1, ESR1, ETNK1, EVA1B, EVI2A, EXT1, FABP4, FABP5, FKBP1B, FUT1, FZD10, G0S2, G3BP1, GAL, GALNT6, GCC2, GCH1, GINS1, GNG11, GNPTAB, GOLGA8A, GOLT1B, GPR137B,
GSTM3, GULP1, HBB, HIGD1A, HMG20B, HMGCS1, HOXC10, HSD17B2, HSPA2, HSPA8, HTRA1, ICAM2, IDI1, IFNGR2, IL1R1, IL1R2, IL32, IL6, INHBA, INSIG1, ISG20, KCNJ16, KDELR3, KIF1A, KRT14,
KRT23, LAMP5, LBP, LGALS4, LIPT1, LPAR1, LRRC17, LSM5, LUM, LXN, LYPLA1, LYZ, MAGEA12, MAGEA3, MAGEA6, MAP3K7CL, MATN2, MCUB, MED7, MEOX2, MEST, METTL18, MFAP5, MFSD12, MGAT2,
MMD, MME, MMP3, MRPL13, MRPS16, MSMO1, MT1E, MT1F, MT1G, MT1H, MT1HL1, MT1M, MT1X, MT2A, MYBL1, NAT1, NETO2, NFKBIA, NNMT, NOTCH2NLA, NOX4, NPY1R, NT5E, OSBPL8, PAPSS2,
PBK, PCK1, PCLO, PCNA, PDCD4, PDGFRL, PDLIM4, PEG10, PEG3, PIP, PITPNC1, PLIN2, POLE2, PPFIBP1, PPP1R1A, PRKAR2B, PRKD1, PROM1, PTGER4, PTGIS, PTPRE, PTX3, PYCARD, PYROXD1, QPCT,
RAB29, RBP4, RFTN1, RGS5, RHOQ, RLN2, RNF139, RPS27L, S100A4, SACS, SAMSN1, SCG2, SCG5, SCGB1D2, SCGB2A1, SCGB2A2, SCRG1, SCUBE2, SEC61G, SELENOT, SFRP1, SGCE, SIKE1, SLC24A3, SLC2A6,
SLC38A1, SLC43A3, SNRPG, SOBP, SPON2, SRPX, SSPN, SST, STEAP1, STEAP1B, STK10, SYNDIG1, TFF1, TFPI, TFPI2, THBS2, TIMP1, TMEM123, TMEM165, TMEM176A, TMEM176B, TMEM45A, TMT1A, TMX1, TNFAIP6,
TPST1, TRPS1, TSPYL5, TTC39A, TWF1, TXNDC9, UBE2E3, UCP2, UGT2B28, UNC50, VCAM1, VTCN1, WASL, WTAP, ZBED8, ZNF302, ZNF423, ZNF43, ZNF544, ZNF586, ZNF721, ZNF85, ZNF91

Down-regulated or lower (250):
NEK9 SUN1 YLPM1 CDK6 UPF3B MMP12 CLDN1 UTP14A CPA3 DLST PLPP1 ACTN4 COL5A2 PIEZO1 KRT13 YME1L1 PPP1R10 LGR5 PPL IFI44L SPOP AKR1C1 TPSB2 SERPINB1 AGR2
TNFAIP2 HNRNPA0 ABHD4 UPF1 NLRP2 CLIP1 ADARB1 ELP1 EIF2S3 TPD52L1 FOLR1 SPEN MAN2A1 GCLC SRC CAPNS1 ITGA3 GLO1 TLK2 B3GNT2 HLA-DMA TSPAN7 PAPSS1 SFTPD APLP2
IDE NPR3 SLC27A2 MALL PGC MYRF AHCYL1 PRKCA TGM2 CARMIL1 PODXL DKK1 PITRM1 GPM6A PDZK1IP1 HSP90AB1 MCOLN1 PACSIN2 LAPTM4B FGFR3 IL18 DVL3 EHBP1 CREB3L2 ALDH3A1
NR4A2 CASP2 HSD17B4 AP2M1 SERPINH1 S100A2 TNNC1 SLC3A2 PMEPA1 MUC1 TIMP3 RNF43 SPTBN1 PPP2R5E ACTN1 PSMB8 HIP1 RANBP9 SOD1 MGST2 HNRNPUL2 SFTPA2 CYP4B1 RAB25 COL4A2
ITGB4 C2CD2 FLNA HEBP1 AKR1C2 PLEKHB1 HACD1 NHERF1 MEF2C PMM1 MAP7 PHACTR4 LMO4 ACO2 SMC1A TGFBI CCN1 DNPH1 CHST3 TNFSF10 HLA-DQA1 RXRA AQP3 CEACAM6 S100A10
NDNF CFAP298 ELL2 ACP6 ADAM28 INAVA LAMA3 USP18 EPHB2 RRS1 NR2F1 SPRR3 DST MYOF CCN2 RPN2 PGD DNAJC6 LRBA ABCC3 FDXR GLUL PER3 PGGHG SVIL
KRT81 GPATCH8 SIRT3 SPATA20 NQO2 CTSZ CAPZB RERE GNA11 SFTPC GPRC5A RCAN1 PADI3 LRP4 PLD3 ALDH3B1 ALDH3A2 GNAI1 SCEL ATF4 COPA GPX2 CES1 ATP6V1D HPGD
HSPB8 PAK1 HPSE LY6D CSGALNACT1 MET COL5A1 RFC2 SAMHD1 BLVRB PLAGL2 ITGA6 ACTB SERPINB6 AP3D1 NUSAP1 DACH1 PSMD3 TNS3 SEMA4D NCOR2 ALDH2 NACC2 PBX3 OAS3
FBLN1 CRISP3 ENPP2 UPF2 CXCL13 KIF1B TARBP1 LBH CDK5RAP3 UBXN7 EPHX1 HUWE1 SCGB1A1 PRKCH NR4A1 TRIM16 DNAJC7 TMPRSS2 HELZ PLXNB2 DMD AKR1C3 MED24 CASP10 CAVIN2
TACSTD2 KRT6A CKB CDA TUG1 CAPN1 ATF3 GJA1 SLC6A14 SIK1 TENT5A EIF4G3 MLLT11 MSRB2 CEP70 NEDD9 ID1 ALDH1A1 SFN CCNB1IP1 GADD45B CNN3 RPS6KA1 BAG3 FOSB
